Organism: Homo sapiens
Source: CM4AI KOLF21J CRISPRi Gene Perturbation Atlas, Harmonizome

Up-regulated genes (253):
CCDC78, MYT1L, S100G, SLC22A11, MYL10, POC1B-DUSP6, KLRB1, ARHGAP15, GLMP, RGS11, THSD8, CADPS2, BBS5, STRC, CRISPLD1, ZHX2, CCNI2, TIMD4, CPLANE2, DNAH12, BPIFC, STEAP4, SLC26A9, HELB, TSPAN1,
UPK3B, MED8, LPA, SPATS1, GDPD1, TSPAN32, H3-5, OR2A5, ATRN, FGFBP2, ZNF503, SYCP3, ZACN, JCHAIN, TMPRSS11D, PRKG2, PTCRA, C19orf67, KCND3, HERPUD2, TLDC2, POTEA, FGL2, HLA-DOB, ZFP62,
ANKRD62, TRADD, SLC27A1, KCNA6, PDE7B, HRC, ZFP92, RASL10B, SIRPB2, MMS19, PIGP, VCAM1, ADGRL4, SLC22A1, IMPG1, ACAP1, TBX1, NKPD1, EMCN, PRSS38, LRRC32, APOC2, PARP12, LTB4R2, VSIG10L2,
ANXA1, GNGT2, C16orf78, CAPN14, SPRR2F, NCEH1, SLX1A, FOXG1, TBATA, GABRA6, CSMD3, BEST3, LAMP3, FAM47C, ST6GAL1, NUDT13, KHDC3L, P2RY2, S100Z, NEUROD2, C8orf48, KY, SERPINA5, SLC38A8, SYT15,
CYP4F12, PTPRQ, NPAP1, CSF2RA, ST8SIA6, H2AC12, SDF2, CIMAP1D, STK33, IL1R1, CCL25, ELOVL3, PRR20G, OTP, NDUFV3, IP6K1, FFAR1, ALPG, C2orf66, TMPRSS4, TDRD6, MLC1, STAB1, ZMYND15, ROBO2,
PANO1, ZNF728, SPMIP9, OR5B12, SLC39A6, RGS4, HRG, TOX2, OR52N5, ZNF837, SPAM1, PSCA, ZNF843, COL9A2, ZNF473, TMEM82, CCDC83, ARL13A, DLG1, NMBR, CXCL2, PLPP4, AVP, DDX53, PRPSAP2,
TMC8, C7orf57, FHOD1, CCDC170, PPP2R5E, ABCA10, TTC5, SMLR1, OXGR1, GOLGA8H, IGFL4, LIPH, COX6A2, POU4F1, WSB2, SLC17A6, SYT5, CLDN5, ZNF620, CMIP, P2RX6, ARHGAP4, PLN, FAM151A, PLEK2,
TMEM235, TMEM225B, MT1A, TAS2R19, FYB2, SLC10A6, SMIM32, PRR35, CYP4A22, MPL, ACAD11, HAO2, CKM, C5AR2, ACMSD, OOSP1, ARSK, SIX6, ATG3, KCNA5, ASB12, DSG1, UROC1, SACM1L, FAM162A,
NXPH4, TTC16, CDCA8, MYBPC1, ADAMTSL5, GATA3, IBSP, TFEB, ARAP3, AVPR1B, NHLRC1, SYT8, MGAT4D, PIK3C2G, GSTCD, MMP3, DHX9, PRR30, PAN3, C11orf87, C1orf162, KIF2B, TPBGL, CLEC18A, UCN,
TMSB4X, HLA-DQA1, HLX, CCT5, LCT, CH25H, DSPP, SCYL1, P2RX3, KLHL26, KCNAB1, LSS, GPR149, PPP1R3A, PITX2, EPHB3, GFRA2, MEOX1, CDKAL1, TRIP13, BBC3, CCAR1, IMMP2L, PCDH10, LIPF,
OR2J3, CDADC1, MEOX2

Silenced gene: GALNT12
